Set: Diclofenac-10 mg/kg in Corn Oil-Rat-Kidney-1d
Species: Rattus norvegicus
Database: Enrichr library DrugMatrix
Set type: genes differentially expressed in rat or human cells and tissues after a compound
Resource: https://ntp.niehs.nih.gov/drugmatrix/

Up-regulated or higher (310):
Abhd14b, Acox1, Acsl3, Acsl4, Acsm2, Adi1, Adora3, Adss2, Agxt2, Aif1, Aifm1, Ak3, Akr7a3, Anapc2, Anp32a, Anxa5, Ap2m1, Apcs, Apoc1, Apoo, Arf4, Arfgef1, Arl15, Atp1b1, Atp1b3,
Atp2b1, Atp5pb, Atp6v1a, Baz1b, Bcap31, Bok, Brd2, Bsg, Btbd1, C13h1orf115, C1h11orf58, Calb1, Calm3, Casr, Cav1, Ccdc47, Ccl6, Ccnt2, Cd63, Cd74, Cdc42, Cdk20, Cdk5, Cdkn2c, Cdv3l1,
Celsr2, Cfl1, Chd1l, Chd4, Chst10, Cib1, Clcn1, Cltrn, Clybl, Cnpy3, Col4a1, Comt, Copa, Copb2, Copg1, Cotl1, Cox5a, Cp, Cpd, Cpq, Crtap, Cryab, Csad, Csrp1, Cth,
Ctsd, Cx3cl1, Cxxc5, Dcxr, Ddc, Dgkg, Dio1, Dlat, Dmgdh, Dnajc9, Dpp4, Dstn, Dusp7, Dync1i2, Dynll1, Echs1, Efr3a, Eif3h, Eln, Epcam, Ephx1, Esd, Fads1, Fars2, Fastkd2,
Fbln5, Fbp1, Fhl1, Fth1, Furin, Gadd45a, Galnt11, Gars1, Gatm, Gc, Gclm, Glmp, Gnb1, Golga7, Grn, Gsr, Gstm1, Gsta3, Gstp1, Gstt3, Guk1, Hadh, Hand1, Hao2, Hcfc1r1, Hddc3,
Herpud1, Hibadh, Hipk1, Hk1, Hmga2, Hmgb2, Hmgn1, Hnmt, Hnrnpa1, Hp1bp3, Hpn, Hsbp1, Hsd11b2, Hsd17b10, Hspa2, Hspa5, Iah1, Ibsp, Id3, Idh3g, Idi1, Igfbp3, Igfbp5, Il33, Ip6k1,
Isg20l1, Ivns1abp, Kcnt1, Khk, Kiaa1191, Klc1, Kti12, Lamp1, Lamp2, Ldhal1, Lgals3bp, Lman1, LOC103690178, Lrp2, Lrp6, Lrpap1, Lsm5, Ltbp4, Lypla2, Maf, Mccc1, Med25, Mfn2, Mgp, Mif,
Mlycd, Mpc1, Mrfap1, Mrps30, Msmo1, Mterf4, Mtss1, Mxd4, Myh9, Nat8f3, Ndufa3, Ndufb10, Ndufb11, Ndufb5, Ndufb8, Nedd4, Npc2, Npm1, Nprl2, Nr2f2, Odc1, P4hb, Pabir1, Pacc1, Palm2akap2,
Paxx, Pccb, Pck1, Pcmtd2, Pdpk1, Pgam1, Pgk1, Plaat3, Plpp3, Pmp22, Ppargc1a, Ppfia4, Ppp2cb, Ppp2r1b, Prlr, Proc, Prss8, Psma1, Psmd4, Ptger3, Pum2, Rab11a, Raly, Rapgef5, Rb1,
Rbm39, Rdh16, Rmnd5a, Rnasek, Rnf5, Rps19, Rps5, Rpsa, RT1-Da, Sap18, Sc5d, Sdcbp, Sec11a, Sec23b, Selenbp1, Septin4, Sert1, Shmt2, Skap2, Slain2, Slc17a5, Slc22a2, Slc25a10, Slc25a3, Slc25a45,
Slc27a2, Slc28a1, Slc29a3, Slc37a4, Slc3a1, Slc4a4, Smad5, Smc3, Snrpb, Snw1, Snx3, Sod1, Sostdc1, Spag9, Sparc, Spp1, Spp2, Src, Srsf5, Ssna1, Suclg1, Tacr1, Taf4, Tardbp, Tent4b,
Tfg, Tgm2, Timm8a1, Tle5, Tln1, Tmem150a, Tmem50a, Tmlhe, Tns1, Tpd52l2, Tpp1, Tpt1, Tram1, Trir, Tsc22d1, Tsc22d4, Tspan8, Tuba1b, Tubb4b, Tyrobp, Ubald1, Ube2b, Ugdh, Upb1, Usp21,
Usp5, Vdac2, Wdr36, Wdr83os, Wsb2, Ywhah, Zc3h15-ps3, Zfp36l1, Zmynd8

Down-regulated or lower (290):
Abcb10, Abhd14a, Abt1, Acaa2, Acadl, Acadm, Acta2, Acyp1, Ahcy, Akr1a1, Alas2, Aldh6a1, Amfr, Anapc11, Anpep, Araf, Atp5f1a, Atp5f1c, Atp5f1d, Atp5mc1, Atp5mc3, Atp5mf, Atp5po, Atp6v0b, Atp6v1c1,
Atp6v1h, Babam2, Bach1, Banf1, Bckdhb, Bnip3l, Bri3, Brox, Bzw1, C18h18orf32, C5h1orf210, Ccr5, Cct2, Cdc50a, Cela1, Chmp6, Chpt1, Churc1, Ciao2a, Cisd1, Cmbl, Cndp1, Col4a5, Col6a3, Cox14,
Cox7b, Cryz, Cstb, Ctsh, Cul3, Cyb5a, Cycs, Dapk1, Dcn, Defb1, Derl1, Dis3l, Dnaja2, Dnttip2, Dpp7, Dusp11, Echdc2, Eef1b2, Eef1g, Eef2, Egf, Ehd1, Eif2s1, Eif2s2, Eif3g,
Eif5, Enpep, Erlin1, Ets2, Exosc4, Faap24, Fahd2a, Fam120a, Fam98a, Farsb, Fbh1, Fbl, Fbxo22, Fibp, Fmc1, Folr1, Fxyd2, Gabarap, Gal, Gatad1, Gbe1, Gdi2, Ggh, Gk, Glod5,
Glul, Gpx3, Gsta2, Gucy1b2, Hbp1, Hdac6, Hdip1, Hmgb1, Hnrnpm, Hspa8, Hspe1, Id2, Immt, Inhbe, Isca1, Itm2c, Itpa, Jade1, Kansl3, Kdelr1, Kgd4, Kifc1, Klc4, Klk1b3, Pnp,
Krt7, Lactb2, Lamb1, Ldhb, Lmbrd1, LOC690109, Lrrc42, Lsm14a, Ltap1, Ltn1, Lypla1, Lyz2, Macrod1, Mat2b, Mcrip2, Mdh2, Mgst1, Mrpl15, Mrpl16, Mrpl17, Mrpl28, Mrpl9, Mrps23, Mrps7, Msrb1,
Mtarc2, Mtch2, Nap1l4, Naxd, Naxe, Ncbp1, Ndel1, Ndfip1, Ndufaf8, Ndufb7, Ndufs2, Nedd8, Nit1, Nlgn2, Nnt, Nudt16l1, Nudt4, Nudt7, Oplah, Osgin1, Ovca2, Park7, Pbld1, Pdcd6ip, Pdlim4,
Pfdn5, Pgap6, Pkig, Popdc2, Ppp1cb, Prdx2, Prelid1, Prodh2, Prph, Psma5, Psma6, Psmb3, Psmb4, Psmc2, Psmd12, Psme1, Psph, Pts, Pttg1ip, Rab11b, Rab29, Rab3ip, Ran, Ranbp9, Rbp1,
Ren, Retsat, Rfc1, RGD1561181, Rhoc, Rnpep, Rpl12, Rpl21, Rpl29, Rpl32, Rpl35a, Rpl6, Rps10, Rps11, Rps15, Rps17, Rps20, Rps3a, Rps7-ps20, Rps8, Rtl8a, S100a4, Sae1, Samm50, Sccpdh,
Scn4a, Sdf2l1, Sdhb, Selenof, Selenoh, Sephs1, Serf2, Sesn1, Slc19a1, Slc22a1, Slc22a18, Slc2a5, Slc38a3, Slc6a18, Slco1a8, Snapin, Sorbs1, Spats2, Sub1, Sult1c2a, Tarbp2, Tdrd7, Tff3, Tfrc, Tgoln2,
Thada, Timm13, Tm9sf2, Tmed10, Tmed2, Tmed7, Tmem126a, Tmem14c, Tmem176a, Tmem223, Tmem256, Tmem69, Tnfsf12, Tollip, Tprg1l, Tprkb, Trap1, Tst, Txndc12, Ube2r2, Ubl3, Uqcc2, Uqcrc2, Uqcrh, Urod,
Use1, Uso1, Usp3, Vps29, Washc3, Wdr11, Wdr12, Xylb, Ybx3, Yipf1, Yrdc, Zdhhc16, Zfp219, Zfp524, Zfyve21
